# CPC014 PC3 24H-BRD-K01436366-10.0

Organism: Homo sapiens
Source: Enrichr library LINCS L1000 Chem Pert
Set type: genes differentially expressed after treatment with a drug or compound
Resource: https://clue.io/

Up-regulated or higher (57):
AKR1C2, AOX1, APOE, ATP2B1, ATP2B2, ATXN2L, B3GALT4, BAX, BCL7C, BNIP3, BTF3P11, C1orf116, CA4, CAPN10, CCND2, CEACAM1, CNMD, COPS7B, COPS8, DNMT3L, DYRK2, EI24, ENPP1, GHR, GRK6,
HDAC6, HLA-DRA, HTR5A, INO80B, KCNA3, KDM4A, KDM6A, KRT5, KRTAP9-9, LAP3, LHFPL6, LIMCH1, LONP2, LOXL2, MIIP, NEU2, NOX1, NPM3, OR1D2, PNP, POLR2B, PPFIBP1, PPP6R1, PROM1, PSMG1,
PTPRO, RPAIN, SZRD1, TAF1A, TAF1D, TCP11L1, UBAP2L

Down-regulated or lower (56):
- BRD4 (bromodomain containing 4)
- FUT9 (fucosyltransferase 9)
- HSF1 (heat shock transcription factor 1)
- CCL11 (C-C motif chemokine ligand 11)
- CDKL5 (cyclin dependent kinase like 5)
- CLINT1 (clathrin interactor 1)
- ARHGAP28 (Rho GTPase activating protein 28)
- KLHL21 (kelch like family member 21)
- RPN1 (ribophorin I)
- LYRM1 (LYR motif containing 1)
- KYAT3 (kynurenine aminotransferase 3)
- CDKN2D (cyclin dependent kinase inhibitor 2D)
- PCM1 (pericentriolar material 1)
- FBXO11 (F-box protein 11)
- ZC2HC1C (zinc finger C2HC-type containing 1C)
- EPRS1 (glutamyl-prolyl-tRNA synthetase 1)
- EIF4EBP1 (eukaryotic translation initiation factor 4E binding protein 1)
- AKT1 (AKT serine/threonine kinase 1)
- POLG2 (DNA polymerase gamma 2, accessory subunit)
- MAP2K7 (mitogen-activated protein kinase kinase 7)
- SMNDC1 (survival motor neuron domain containing 1)
- GFI1B (growth factor independent 1B transcriptional repressor)
- AURKA (aurora kinase A)
- MVB12B (multivesicular body subunit 12B)
- BCKDK (branched chain keto acid dehydrogenase kinase)
- C2CD2 (C2 calcium dependent domain containing 2)
- ATP6V1D (ATPase H+ transporting V1 subunit D)
- ASS1 (argininosuccinate synthase 1)
- SNHG20 (small nucleolar RNA host gene 20)
- IFNA2 (interferon alpha 2)
- ALMS1 (ALMS1 centrosome and basal body associated protein)
- STAT5B (signal transducer and activator of transcription 5B)
- PRR5 (proline rich 5)
- RPS6 (ribosomal protein S6)
- GAPDH (glyceraldehyde-3-phosphate dehydrogenase)
- AP1M2 (adaptor related protein complex 1 subunit mu 2)
- ARID4B (AT-rich interaction domain 4B)
- TFDP1 (transcription factor Dp-1)
- IKBKB (inhibitor of nuclear factor kappa B kinase subunit beta)
- CHRNA3 (cholinergic receptor nicotinic alpha 3 subunit)
- TMEM267 (transmembrane protein 267)
- NUP133 (nucleoporin 133)
- RUVBL1 (RuvB like AAA ATPase 1)
- KDSR (3-ketodihydrosphingosine reductase)
- TRIM2 (tripartite motif containing 2)
- EED (embryonic ectoderm development)
- CD84 (CD84 molecule)
- KCNQ1 (potassium voltage-gated channel subfamily Q member 1)
- BCL10 (BCL10 immune signaling adaptor)
- ADRA1A (adrenoceptor alpha 1A)
- CLDN7 (claudin 7)
- DEGS1 (delta 4-desaturase, sphingolipid 1)
- BCKDHB (branched chain keto acid dehydrogenase E1 subunit beta)
- NPRL3 (NPR3 like, GATOR1 complex subunit)
- ANKRD2 (ankyrin repeat domain 2)
- KIFBP (kinesin family binding protein)
